Gene set: BRD-K19540840_saracatinib_BT20_3_h_1.11_um
Species: Homo sapiens
Database: Harmonizome dataset LINCS L1000 CMAP Signatures of Differentially Expressed Genes for Small Molecules
Set type: small molecule perturbation
Association: gene-small molecule associations by differential expression of gene following small molecule perturbation
Measurement: gene expression by L1000 assay

Increased expression (17):
PDZK1IP1, HBB, LY96, ATP6V0E1, S100A9, LCN2, PXDN, CHMP6, VCAN, 1060P11.3, S100A7, ATP5PD, MPO, TXNIP, SPARC, ZNF185, H2AC6

Decreased expression (26):
- BHLHE40 (basic helix-loop-helix family member e40)
- TGFBI (transforming growth factor beta induced)
- RPS4Y1 (ribosomal protein S4 Y-linked 1)
- NR4A3 (nuclear receptor subfamily 4 group A member 3)
- SH3BP4 (SH3 domain binding protein 4)
- HBEGF (heparin binding EGF like growth factor)
- MAFF (MAF bZIP transcription factor F)
- FOSL1 (FOS like 1, AP-1 transcription factor subunit)
- SIK1 (salt inducible kinase 1)
- MYC (MYC proto-oncogene, bHLH transcription factor)
- FOSB (FosB proto-oncogene, AP-1 transcription factor subunit)
- KDM5D (lysine demethylase 5D)
- NELL2 (neural EGFL like 2)
- DDX3Y (DEAD-box helicase 3 Y-linked)
- GDF15 (growth differentiation factor 15)
- PHLDA2 (pleckstrin homology like domain family A member 2)
- PER2 (period circadian regulator 2)
- HEY1 (hes related family bHLH transcription factor with YRPW motif 1)
- PEG10 (paternally expressed 10)
- EGR3 (early growth response 3)
- CADM1 (cell adhesion molecule 1)
- EIF1AY (eukaryotic translation initiation factor 1A Y-linked)
- CDKN1A (cyclin dependent kinase inhibitor 1A)
- A2M (alpha-2-macroglobulin)
- PLAUR (plasminogen activator, urokinase receptor)
- CCN2 (cellular communication network factor 2)
